Set: AC-93-LT43_0.01uM
Species: Homo sapiens
Database: Harmonizome dataset NIBR DRUG-seq U2OS MoA Box Gene Expression Profiles
Description: Dose=0.01uM, US11458138, Example 133, LATS inhibitor;Yap pathway activator targeting LATS1, LATS2 (Novartis, 137350911)
Link: https://pubchem.ncbi.nlm.nih.gov/compound/137350911
Set type: drug perturbation
Association: gene-drug perturbation associations by differential expression of gene following drug perturbation
Measurement: gene expression by RNA-seq

Increased expression (8):
- KRT17 (keratin 17)
- MYEOV (myeloma overexpressed)
- ACTG1 (actin gamma 1)
- IL2RG (interleukin 2 receptor subunit gamma)
- MRPS21 (mitochondrial ribosomal protein S21)
- SNU13 (small nuclear ribonucleoprotein 13)
- FOXD1 (forkhead box D1)
- C5orf46 (chromosome 5 open reading frame 46)

Decreased expression (33):
DHRS2, DPF2, LGALS1, CLU, RAB1B, RAB24, RPS9, MCAM, FTL, MTFP1, POFUT1, MVP, RPL18, GPX4, IGFBP6, RPS3, HSD17B4, MT2A, RPS5, GPAT4, COX8A, TUBB4B, NEDD8, ZKSCAN2, ACOT8,
KIF22, TSNARE1, SAC3D1, RPL13A, TGM1, UBB, TEF, STMN1
